# KCNQ2

Organism: Homo sapiens
Source: Harmonizome dataset CM4AI KOLF21J CRISPRi Gene Perturbation Atlas
Set type: gene perturbation
Association: gene-gene perturbation associations by differential expression of gene A following perturbation of gene B
Measurement: gene expression by RNA-seq

potassium channel, voltage gated KQT-like subfamily Q, member 2. The M channel is a slowly activating and deactivating potassium channel that plays a critical role in the regulation of neuronal excitability. The M channel is formed by the association of the protein encoded by this gene and a related protein encoded by the KCNQ3 gene, both integral membrane proteins. M channel currents are inhibited by M1 muscarinic acetylcholine receptors and activated by retigabine, a novel anti-convulsant drug. Defects in this gene are a cause of benign familial neonatal convulsions type 1 (BFNC), also known as epilepsy, benign neonatal type 1 (EBN1). At least five transcript variants encoding five different isoforms have been found for this gene. [provided by RefSeq, Jul 2008] (NCBI Entrez Gene Database, 3785)

Increased expression (287):
TAS2R5, RRAD, APLN, GJB5, UCP3, CSTL1, SLC22A13, CD300A, MEI1, PBOV1, FBLN7, SP7, GFI1, PCDHGB3, TCHH, NPAP1, PROKR1, ADGRE1, IGFL2, IGFL3, IL22RA1, PRICKLE4, CX3CL1, TMEM176A, PRELP,
AKR1C2, MUC6, PTGER1, TDRD6, SLC10A6, KRTAP5-2, PMCH, BTBD16, SMCO3, MEIG1, ICAM2, ASCL1, ASCL2, KIF19, OR14A2, RP1, CHRNA10, TPPP, GMFG, SPNS2, RGPD3, CD69, TTLL8, FOXJ1, MISP,
IL2RA, CLEC14A, CPLX1, RPEL1, SPACA1, ANGPTL3, USH1G, LRTM3, CBLIF, NECTIN4, HBG1, RAX2, CLDN14, TRAPPC3L, CAPN9, ALX4, LDB3, MGAT4D, TMPRSS6, ASB9, PLPP4, CABCOCO1, ERLN, ANKRD42-DT, CSP2,
NOTCH2NLB, LOC124904542, H2BC12L, C20orf204, H3C14, SMIM35, CFAP299, SPACDR, RNF227, C15orf62, CLEC6A, TMEM276-ZFTRAF1, IRF8, CLDN5, CLDN9, CFAP99, C5orf58, PCDHB11, ARL5C, RHOXF2, OAS3, ACTL10, LIPK, C3orf80, DMBX1,
PRDM6, NDP, PXDC1, PNPLA1, SAMD15, PTH, TSPO2, CACNG2, OVOL1, CCR9, EXOC3L1, MIP, PVRIG, PCDHGB4, GAGE10, CHIT1, SVOP, ILDR2, EGR2, EXTL1, SRGN, AMIGO1, TMEM132D, CCL27, ITGA10,
NT5C1A, TG, AICDA, LRCOL1, CFAP61, NPPA, FNDC9, GFI1B, KLHL41, FBXO47, CTAGE9, HSPA1L, NPBWR1, SLC6A13, TDRD12, IL21R, ERICH6B, CALHM3, CLEC4C, BAHCC1, NUPR1, HRCT1, MS4A1, VWA7, RAD51AP2,
IL40, HSD17B13, BTNL3, RETNLB, GML, GPR61, GREM1, ESPNL, DPH1, OTP, TRPM5, TRPM1, CD86, LAMB3, CIB3, CCNA1, THEM6, TGM1, LMX1B, SRD5A2, SDSL, EGR3, NLRP14, ITGAL, SERPINB8,
GPR149, TM4SF19, HSD11B1, ZMYND12, SOWAHD, SERPIND1, SEL1L2, PRSS54, TOPAZ1, IDI2, ACTR3C, IGIP, CARD6, PLGLB2, CSPG5, ST3GAL3, KCNG2, ATP2B2, CILP2, CD36, AHSA1, ZNF396, KLF1, FHIP2B, WDR35,
STAT3, ONECUT2, KNOP1, WDR54, PPP1R35, PRKCG, ZBTB43, CCDC148, LTB4R, HUNK, GFPT1, SGK3, FGFR2, GTF2H3, TMEM115, LAPTM4A, FBXO28, KLHDC2, RAD9A, COG6, GRIN3B, RAB3B, JMJD6, MT1M, NOL10,
USP19, GALT, ECHDC3, ZNF433, ZNF85, ABCC2, C11orf91, EBP, LOC122455342, INTS3, RNMT, VWCE, ZKSCAN1, DPYSL4, MEGF10-DT, ZNF273, GRTP1, FAM110C, ESYT1, GLCE, MTMR8, RPL26L1, LPP, ZBTB8B, CRACDL,
RGPD6, GPX2, ST6GALNAC5, ATP8B4, UFSP1, CERS3, TRAPPC12, BEST2, TESK2, PIRT, ACSL6, BBLN, MACF1, CHST14, UBE2L6, ASPM, SYTL2, RIC8A, SNX33, PDLIM1, ZCRB1, NSUN2, NUP88, CCDC43, CDC14B,
ZMYND19, CRACR2B, P3H1, FAM177A1, MPLKIP, AKR7A2, RHOD, EHD2, CCDC61, ERI2, UBC, PTPRK

Decreased expression (127):
OR6A2 EIF4A2 TMIE COL11A2 AJAP1 DCAF12L1 C17orf107 IRF9 C22orf15 ACHE C7orf25 SLC26A3 SLCO1B1 KCNMB1 SLC37A2 SULT6B1 ASMT SERPINF2 FAM90A1 TMEM176B BCL9L RGS14 IGSF10 AGMO PNMA6F
EPOP ABLIM3 SPMAP2L PCDHGA9 PLA2G2C CCER2 AHNAK2 PRDM7 ACVR2B ENTPD3 PSKH2 KATNA1 NAGK RASGEF1C HID1 PDCD10 POLR2J IRF2BP2 KDM6A PWWP3A ELAPOR1 C1R GK5 PLD5 KCNC1
HERPUD2 POFUT4 RICTOR WDR89 ST6GAL2 SIRT4 RLIG1 TIMM8B MYPOP MAT1A TPRG1L TNFSF13B LRRC19 ELOA RECQL4 SPATA32 C19orf85 GNL2 CD164L2 ZNF136 NYAP1 BEGAIN ZNF551 SURF6 CCNJ
RRM1 PNPO MTARC1 KCNQ2 LSM12 ZKSCAN3 ARHGEF35 ARHGEF39 RELL1 DGKI ACSF2 OSCAR MRPL48 SALL2 ATP13A2 PSMG4 SIKE1 PLEKHA2 PDCD2L ENSA PRR15 ARPIN SLC30A8 ERV3-1 PRKCZ
ATG2A SLX9 WDR55 H2AZ1 SERPINB9 TM4SF18 CCDC82 QTMAN COX6B2 ACVR1C PAPPA SEC63 HLA-DRB1 SYT10 LGMN NKAIN3 PARP8 RPS19BP1 SPDYE3 MICAL1 CDC20 MMP2 ZNF611 NPL FTSJ3
STMN2 SRPK1
